Set: CPC013 ASC 24H-mls-0315872.0001-10.0
Species: Homo sapiens
Database: Enrichr library LINCS L1000 Chem Pert
Set type: genes differentially expressed after treatment with a drug or compound
Resource: https://clue.io/

Up-regulated or higher (30):
ABCA1, ADRA2A, ALDH3B1, ALDOB, AMZ2, AQP1, ARID1A, ATXN7L1, BCL10, BICD2, BLOC1S1, BRCA2, CACNA1G, CCNF, CD55, CDV3, CRB1, CRELD2, DHRS7, FOXO3, GAR1, GNAT1, HESX1, IFNA2, IFT81,
IL1R2, ITGB4, MAPK13, NFKBIA, PTK2B

Down-regulated or lower (36):
- NPEPL1 (aminopeptidase like 1)
- PLXNA1 (plexin A1)
- REEP4 (receptor accessory protein 4)
- EDA2R (ectodysplasin A2 receptor)
- PKLR (pyruvate kinase L/R)
- RPA1 (replication protein A1)
- PCMT1 (protein-L-isoaspartate (D-aspartate) O-methyltransferase)
- CREBL2 (cAMP responsive element binding protein like 2)
- SOX11 (SRY-box transcription factor 11)
- RFX1 (regulatory factor X1)
- JMJD7 (jumonji domain containing 7)
- ASS1 (argininosuccinate synthase 1)
- CLEC11A (C-type lectin domain containing 11A)
- ASIC2 (acid sensing ion channel subunit 2)
- AFM (afamin)
- RREB1 (ras responsive element binding protein 1)
- WWC2 (WW and C2 domain containing 2)
- SLC3A2 (solute carrier family 3 member 2)
- RFPL2 (ret finger protein like 2)
- RGS10 (regulator of G protein signaling 10)
- RPL18 (ribosomal protein L18)
- VPS26C (VPS26 endosomal protein sorting factor C)
- RPAIN (RPA interacting protein)
- AGXT (alanine--glyoxylate aminotransferase)
- NOTCH2 (notch receptor 2)
- SIKE1 (suppressor of IKBKE 1)
- CD7 (CD7 molecule)
- ANKMY1 (ankyrin repeat and MYND domain containing 1)
- PPIL2 (peptidylprolyl isomerase like 2)
- SPINK2 (serine peptidase inhibitor Kazal type 2)
- ZNF148 (zinc finger protein 148)
- SERPINB13 (serpin family B member 13)
- RBPJ (recombination signal binding protein for immunoglobulin kappa J region)
- PRX (periaxin)
- RGS5 (regulator of G protein signaling 5)
- ADGRA2 (adhesion G protein-coupled receptor A2)
